MAPKAPK5
Homo sapiens, Harmonizome dataset CM4AI KOLF21J CRISPRi Gene Perturbation Atlas

mitogen-activated protein kinase-activated protein kinase 5. The protein encoded by this gene is a tumor suppressor and member of the serine/threonine kinase family. In response to cellular stress and proinflammatory cytokines, this kinase is activated through its phosphorylation by MAP kinases including MAPK1/ERK, MAPK14/p38-alpha, and MAPK11/p38-beta. The encoded protein is found in the nucleus but translocates to the cytoplasm upon phosphorylation and activation. This kinase phosphorylates heat shock protein HSP27 at its physiologically relevant sites. Two alternately spliced transcript variants of this gene encoding distinct isoforms have been reported. [provided by RefSeq, Nov 2012] (NCBI Entrez Gene Database, 8550)

Set type: gene perturbation
Association: gene-gene perturbation associations by differential expression of gene A following perturbation of gene B
Measurement: gene expression by RNA-seq

Increased expression (236):
NLRC3, IFITM10, CHRNA9, NUDT18, S100A2, IRGM, MEOX1, ADAMTS9, RASGRF1, OR2F1, HLA-DPA1, DHRS2, MGAT4D, C1QTNF1, FAM161B, CXCR6, HES7, CACNG2, PLA2G4B, UPK1B, RAPSN, SLC17A7, LRRIQ3, LOC124903233, SULT1C4,
TSPAN19, H4C12, PADI3, PTPRQ, ARHGDIB, CAPN11, CD79B, E2F3, HPR, ZNF98, KLHL31, WNT11, CHRD, PTGDR2, OR2A5, RS1, FAM153A, PLVAP, CLEC19A, OR10A2, VSTM2A, CCL5, AADACL4, ASB10, TUBB8,
SCNN1G, GABRA4, TAS2R1, TNFSF15, FOXA1, MUC1, NDRG1, FER1L6, XPNPEP2, SIX3, KNG1, TMPRSS11D, CDH5, AKR7L, SACK1A, SPINK1, ANKRD34A, SPMIP11, CATSPERZ, SPACDR, SLC49A3, VPS50, NSG2, EPOP, ACP3,
PNMA8B, EIF2S3B, LTB4R2, H2BC11, TMEM225B, MUCL3, SPMIP1, CIMIP2A, CIMIP7, EXOC1L, FAM240A, CSP2, LOC124906010, INSYN1, PVALEF, MYMK, MYH6, VN1R1, ADGRG3, LTA, FAM90A24, OVOL1, GJD2, PROC, CFAP45,
PDE1B, IL5, MSX1, TMEM235, CDKL4, PARVG, ABCA9, STX11, FIMP1, FMO1, MLN, RSPH4A, TMPRSS6, MAGIX, TBX10, ABO, F5, CATSPERD, RHAG, ONECUT3, CHRFAM7A, DYTN, B4GALNT1, HTR1B, ARL13A,
VAX2, KLK4, RORC, ANKRD33, LHX2, APOL6, NGB, HMGB4, PATE2, PLGLB1, QRFP, CARD6, CARD9, NACA2, GAL3ST2, CDHR4, FBXO40, SLC6A12, CLEC4D, POU2AF1, ISL1, EMILIN1, CTSO, CST1, C18orf63,
EDN1, FNDC9, LRRC46, KCNK7, MR1, RNF112, OR56A4, KCNA6, KLK7, PPP1R14C, LAMP3, OR6A2, MUC22, TMEM255A, RFX6, RIIAD1, OR52N2, CCDC38, NLRP14, MAGED4, CYP2A6, PARP10, LCN15, TMEM217, ARPP21,
TPM1, RPL3L, SFTPB, TRPV5, TAS2R19, PTGS2, PCSK2, GRM2, LHX6, CCDC83, ELP3, ZPLD1, CYP3A43, TLDC2, OPALIN, RTP3, GBX2, ATP1A4, EOMES, LRRC38, SLC28A1, ANXA2R, GOLPH3, GMCL1, TNFAIP3,
SLITRK3, SULT1A3, KIAA2012, LIN7A, DPPA2, MMP26, IL11RA, FAM181B, TEAD4, COL6A6, H2BC5, RIPK4, NADK, TFRC, NLK, IDS, RCAN2, ANKRD26, PUM2, RUNX2, TTC7B, CEMIP2, UNC5C, MYO9A, TXK,
PLK4, TEAD1, SUV39H1, PBX2, ANO6, ARHGEF9, INPP5A, ZNF33B, MTF1, HEXD, COQ10A

Decreased expression (145):
ADCK5, APBA3, BBS10, EIF4EBP1, DAP, HEYL, ZCCHC4, FOXL2, FAM222A, KCNAB1, PSTPIP1, TMEM240, SCOC, KRTAP5-11, SLC46A1, GAGE10, SSTR1, SERPINE3, HYAL3, PGM5, CD37, ST8SIA1, TOMM20, MGAT5B, BMP8A,
RGN, KIAA1755, ADH6, ACOT12, ICAM5, ZNF717, DXO, PNPLA5, SEMA3G, RAB27B, L2HGDH, S100B, XKRX, RPL24, TBKBP1, PCDH20, COMMD3, ALX1, SEZ6L, BCL6B, MAP4, S1PR1, HUS1B, P2RY11, TRIM68,
RPL14, TEKT3, SFRP1, GPR180, KLK5, SERPINI2, UNG, PRSS16, RPL37, MT1X, ZNF391, TMEM186, CIAO2B, SERPINF1, SRSF9, C19orf18, NDUFAF4, SERINC5, TARS1, FCRL5, NRN1L, FBL, RPL7A, CASP2, IPO7,
CSNK1G2, MGAT4C, RPL39, CARMIL2, RPL12, PRDX3, IMP4, MAPK6, TTC7A, RPL3, CEP192, CHMP4B, KLKB1, AK4, RPS27, LSM12, CYTIP, EIF2B3, TMEM154, SLC35B1, RPL28, CRTC2, ANP32E, MYLK4, IL17RE,
TIMP4, HAUS6, PPCS, ANK2, B3GAT2, EDIL3, LGALS3, PRKG2, PRELID3A, MRPS22, MRPL2, MIGA2, PLD2, XRN1, SLAIN2, MRPL22, DHRS4L2, MRPL9, ACTB, RNPS1, SLC16A14, TCHP, EEF1A1, EPHB2, RACK1,
RPS7, MAP2K4, GAPDH, ATL1, CCT3, RPS28, EIF4A1, NUP58, PSMA2, CENPN, FBXO42, STT3A, DEK, FTCDNL1, ANAPC7, PPDPF, CCT2, TMEM132A, POLR2E, PDE4D
